LJP009 A549 24H-CGP-60474-0.04
Homo sapiens, Enrichr library LINCS L1000 Chem Pert

Set type: genes differentially expressed after treatment with a drug or compound
Resource: https://clue.io/

Up-regulated or higher (70):
- ABCA1 (ATP binding cassette subfamily A member 1)
- ADH1B (alcohol dehydrogenase 1B (class I), beta polypeptide)
- ANPEP (alanyl aminopeptidase, membrane)
- APOC2 (apolipoprotein C2)
- AQP1 (aquaporin 1 (Colton blood group))
- ARID5B (AT-rich interaction domain 5B)
- ASPN (asporin)
- ATF3 (activating transcription factor 3)
- BEX4 (brain expressed X-linked 4)
- BMP2 (bone morphogenetic protein 2)
- BTG2 (BTG anti-proliferation factor 2)
- CADM1 (cell adhesion molecule 1)
- CCL20 (C-C motif chemokine ligand 20)
- CCL5 (C-C motif chemokine ligand 5)
- CCN2 (cellular communication network factor 2)
- CD93 (CD93 molecule)
- CDKN1C (cyclin dependent kinase inhibitor 1C)
- CEP70 (centrosomal protein 70)
- CPE (carboxypeptidase E)
- CREB1 (cAMP responsive element binding protein 1)
- CTNNAL1 (catenin alpha like 1)
- DKK3 (dickkopf Wnt signaling pathway inhibitor 3)
- EGR1 (early growth response 1)
- EPAS1 (endothelial PAS domain protein 1)
- EPB41L3 (erythrocyte membrane protein band 4.1 like 3)
- ERBB4 (erb-b2 receptor tyrosine kinase 4)
- EXPH5 (exophilin 5)
- F3 (coagulation factor III, tissue factor)
- FOLR1 (folate receptor alpha)
- FOSB (FosB proto-oncogene, AP-1 transcription factor subunit)
- FRY (FRY microtubule binding protein)
- GADD45A (growth arrest and DNA damage inducible alpha)
- GPNMB (glycoprotein nmb)
- H1-2 (H1.2 linker histone, cluster member)
- H3C10 (H3 clustered histone 10)
- HBEGF (heparin binding EGF like growth factor)
- HEG1 (heart development protein with EGF like domains 1)
- HLA-DQA1 (major histocompatibility complex, class II, DQ alpha 1)
- IFITM1 (interferon induced transmembrane protein 1)
- ISG15 (ISG15 ubiquitin like modifier)
- LAMP3 (lysosome associated membrane protein 3)
- LRRC17 (leucine rich repeat containing 17)
- MEF2C (myocyte enhancer factor 2C)
- MEIS2 (Meis homeobox 2)
- MICAL2 (microtubule associated monooxygenase, calponin and LIM domain containing 2)
- MN1 (MN1 proto-oncogene, transcriptional regulator)
- MXI1 (MAX interactor 1, dimerization protein)
- NID1 (nidogen 1)
- NR4A1 (nuclear receptor subfamily 4 group A member 1)
- NR4A2 (nuclear receptor subfamily 4 group A member 2)
- PCK1 (phosphoenolpyruvate carboxykinase 1)
- PLVAP (plasmalemma vesicle associated protein)
- PRKAR2B (protein kinase cAMP-dependent type II regulatory subunit beta)
- PTGER4 (prostaglandin E receptor 4)
- PTGS1 (prostaglandin-endoperoxide synthase 1)
- RGS5 (regulator of G protein signaling 5)
- SCGB2A2 (secretoglobin family 2A member 2)
- SERPINE1 (serpin family E member 1)
- SERPINF1 (serpin family F member 1)
- SLC7A8 (solute carrier family 7 member 8)
- SMYD3 (SET and MYND domain containing 3)
- SOCS2 (suppressor of cytokine signaling 2)
- SPARCL1 (SPARC like 1)
- SPON1 (spondin 1)
- STK10 (serine/threonine kinase 10)
- TIMP3 (TIMP metallopeptidase inhibitor 3)
- TSPAN7 (tetraspanin 7)
- WLS (Wnt ligand secretion mediator)
- XIST (X inactive specific transcript)
- ZFPM2 (zinc finger protein, FOG family member 2)

Down-regulated or lower (67):
- ACOT9 (acyl-CoA thioesterase 9)
- AGR2 (anterior gradient 2, protein disulphide isomerase family member)
- AKR1B10 (aldo-keto reductase family 1 member B10)
- ALDH3A1 (aldehyde dehydrogenase 3 family member A1)
- AMD1 (adenosylmethionine decarboxylase 1)
- ATP1B1 (ATPase Na+/K+ transporting subunit beta 1)
- CALM1 (calmodulin 1)
- CDC20 (cell division cycle 20)
- CEACAM5 (CEA cell adhesion molecule 5)
- CEACAM6 (CEA cell adhesion molecule 6)
- CEBPZ (CCAAT enhancer binding protein zeta)
- CHPT1 (choline phosphotransferase 1)
- CRK (CRK proto-oncogene, adaptor protein)
- CXCL5 (C-X-C motif chemokine ligand 5)
- CYP1B1 (cytochrome P450 family 1 subfamily B member 1)
- CYP24A1 (cytochrome P450 family 24 subfamily A member 1)
- DCK (deoxycytidine kinase)
- DDIT4 (DNA damage inducible transcript 4)
- DKK1 (dickkopf Wnt signaling pathway inhibitor 1)
- EIF5A (eukaryotic translation initiation factor 5A)
- ETV1 (ETS variant transcription factor 1)
- FGB (fibrinogen beta chain)
- GLDC (glycine decarboxylase)
- GLOD4 (glyoxalase domain containing 4)
- GLRX (glutaredoxin)
- GPX2 (glutathione peroxidase 2)
- HEATR1 (HEAT repeat containing 1)
- HMGCS1 (3-hydroxy-3-methylglutaryl-CoA synthase 1)
- HSPA8 (heat shock protein family A (Hsp70) member 8)
- IDI1 (isopentenyl-diphosphate delta isomerase 1)
- IGFBP4 (insulin like growth factor binding protein 4)
- KCNN4 (potassium calcium-activated channel subfamily N member 4)
- KDM5D (lysine demethylase 5D)
- KRT10 (keratin 10)
- KRT15 (keratin 15)
- KRT6B (keratin 6B)
- KRT7 (keratin 7)
- LASP1 (LIM and SH3 protein 1)
- LCN2 (lipocalin 2)
- LXN (latexin)
- MTUS1 (microtubule associated scaffold protein 1)
- MUC5B (mucin 5B, oligomeric mucus/gel-forming)
- NPY1R (neuropeptide Y receptor Y1)
- PCNA (proliferating cell nuclear antigen)
- PNP (purine nucleoside phosphorylase)
- POP4 (POP4 ribonuclease P/MRP subunit)
- PSCA (prostate stem cell antigen)
- PWP1 (PWP1 homolog, endonuclein)
- RAE1 (ribonucleic acid export 1)
- RARRES1 (retinoic acid receptor responder 1)
- RPS11 (ribosomal protein S11)
- SERPINB5 (serpin family B member 5)
- SFN (stratifin)
- SNRPE (small nuclear ribonucleoprotein polypeptide E)
- TARP (TCR gamma alternate reading frame protein)
- TBC1D4 (TBC1 domain family member 4)
- TCN1 (transcobalamin 1)
- TFF1 (trefoil factor 1)
- TOP2A (DNA topoisomerase II alpha)
- TRIM16 (tripartite motif containing 16)
- TXLNA (taxilin alpha)
- TYMS (thymidylate synthetase)
- UBE2C (ubiquitin conjugating enzyme E2 C)
- USP22 (ubiquitin specific peptidase 22)
- VCAN (versican)
- VCP (valosin containing protein)
- XPO1 (exportin 1)
